Organism: Homo sapiens
Source: Harmonizome dataset LINCS L1000 CMAP Signatures of Differentially Expressed Genes for Small Molecules
Set type: small molecule perturbation
Association: gene-small molecule associations by differential expression of gene following small molecule perturbation
Measurement: gene expression by L1000 assay

Increased expression (57):
1060P11.3, ACAT2, ALDOC, ARG2, BNIP3, CD24, CD9, CLCA4, CXADR, CYP4B1, CYP51A1, DHCR24, EBP, ENO1, FADS2, FBLN1, FCGBP, FDFT1, FGFR2, GBE1, H2AC6, HMGCR, HMGCS1, IDH1, IDI1,
INSIG1, KRT15, LDLR, LPAR6, MAOA, MPZL2, MSMO1, MTSS1, NSDHL, PEG10, PLCB1, PLPP3, RAB4A, RCBTB2, RGCC, RND3, RNF128, S100A14, SCD, SCPEP1, SLC30A1, SLC5A3, SMPDL3A, SQLE, SREBF2,
ST6GAL1, STX3, TNFSF10, TXNDC9, UGDH, VEGFA, WDR7

Decreased expression (18):
ALOX5AP COL5A1 CXCL5 CXCL8 ELANE G0S2 GUSBP11 HOXC6 IGL IL7R ITM2A KYNU NUDCD3 POLR2I SRC STUB1 TRBC1 UAP1

Set: BRD-A01320529_Salmeterol_HCC515_24.0_h_10.0_um
